# CPC019 A375 6H-BRD-K07005393-10.0

Organism: Homo sapiens
Source: Enrichr library LINCS L1000 Chem Pert
Set type: genes differentially expressed after treatment with a drug or compound
Resource: https://clue.io/

Up-regulated or higher (31):
AKAP13, AKIRIN2-AS1, AKR1A1, AMIGO2, ARHGEF6, ATF1, BAG3, BCKDK, BCL10, BRD3OS, BZW1, C5, CASKIN2, CCND2, CDKN1A, COCH, DBH, GUF1, HNRNPH3, MARS1, MISP, NEUROG3, NOP14-AS1, NR0B1, NR0B2,
NRIP3, PIP4K2B, PTK2B, REX1BD, RRAGA, SMC1A

Down-regulated or lower (7):
- TEX10 (testis expressed 10)
- ATP2C1 (ATPase secretory pathway Ca2+ transporting 1)
- CPNE6 (copine 6)
- TOMM70 (translocase of outer mitochondrial membrane 70)
- XK (X-linked Kx blood group antigen, Kell and VPS13A binding protein)
- FAM234B (family with sequence similarity 234 member B)
- AGK (acylglycerol kinase)
